Organism: Homo sapiens
Source: Enrichr library L1000 Kinase and GPCR Perturbations
Set type: genes differentially expressed after knockdown, knockout, mutation or overexpression of the named gene
Resource: https://clue.io/

Up-regulated or higher (300):
PRAF2 GJB4 CEACAM3 FRMD1 RPL41 VAMP4 OR5I1 ADAM11 BMP3 ZC3H3 GSTT4 EEF1G CYP4F12 SLC28A2 TAF6L ZNF286A GRIK3 SZT2 RPL34 PRAMEF11 SPINT3 HTR6 DTX3 IFNA4 HYDIN
RPS23 ASIC3 G3BP1 ATP8B3 PDE11A FRAS1 ZNF446 RCVRN ZSCAN2 ZNF408 TRPC7 KCNA2 HS3ST3B1 MRPL41 API5 RPLP0 AOC2 RPL30 LUZP4 BMP8B PRKG2 RPS13 SETDB1 P2RX2 NR2F6
ATG13 CACNG5 LOC441601 GPR107 PHF2 ERC2-IT1 PDE6A ZNF3 DNMT3L MTMR10 FLJ11292 TTC22 FSHR EPHB2 ZNF324B ELAC2 OR10J1 NECTIN1 SLC24A2 HEYL VIPR2 RPL37 AMELY URB1 RPL39
CDKL5 CST8 RPS24 MON2 EEF1AKMT2 ETV3 SNX13 CEP63 IKZF1 TREH SPTBN5 WWP2 CBL HMG20A CETN1 RPLP1 WWOX INTS15 PGP CCAR2 CADM3 AKAP3 DNAAF8 SLC2A4 DLX4
AQP2 OR7E19P KIF5C LUC7L2 C2orf42 SCN10A ATXN3L IFNA21 GSN-AS1 ARR3 ZNF550 HERC2P3 CCZ1 UBC TNPO3 SMARCA4 DRD5 PLAC4 MAGEL2 ARMH3 S100A6 ADAMTS6 HROB EXOG RAD51D
TPT1 DNAH2 AFF2 CHRM5 KRT35 AP3S2 TMEM143 VAX2 CHRNA2 DEFB126 GGTLC2 MSI1 TADA2A HCG9 FNTB MTMR8 RGR NYX XCR1 CAMK4 DUSP21 PLSCR2 RPS3A GLRA2 RBM25
SLCO1A2 RBMY2FP PIGO DLX6 GPATCH8 TRMO RGS12 RRH SEMA4G GFM1 SMARCA2 SETD4 IL1RAPL2 LGALS14 CPNE6 SMYD5 OR1E1 ADPRH PPIL6 RPS12 GABRB2 IFNA10 RPS15 PSKH1 RPSA
RBM12B-AS1 OPRL1 ZNF235 NSD3 PRDM5 GABRQ TLN2 HCFC1 SPPL2B MSC FASTKD4 TUBGCP2 NR6A1 ABCF2 TCTN1 TCP10L3 CTAGE11P SLC6A5 SLC5A2 KLHL12 KCNE2 INPP4A DMRT1 MED12 PPP1R2C
AGRP ZNF586 POLM OR2H1 TDRKH OR1G1 THRB TSSK1B KCNH1 NCR1 TNFRSF8 PREX2 SGCD MBD2 SPOCK3 CDKN2A-AS1 ST7L DDR1-DT CCDC57 LARP7 CLDN11 TAS2R13 CHRND NCR2 GML
TAS2R16 LOC100131532 TOM1L2 PACC1 PHLDB1 RPL32 TRAPPC9 PHAF1 MNX1 RARB SSBP1 ADRB2 OR7C2 RPL19 KRI1 LOC100507284 ZNF816 DIPK2B KIR3DL1 IRF5 FOXD2 OR10C1 UMPS ZNF287 KIR2DL1
TMEM222 CRYGA JMJD4 USP29 RORB KANSL3 PACS1 RPL23A RS1 RPL27 CDC40 DDX51 RPS27 PVT1 RPS10 NTNG1 EDA KIAA1654 OR7A5 BRF2 RPS4X GDF3 SPMAP2 HGH1 FBXO22
TAB1 CTNNA3 SP4 CNDP2 C3orf36 PYHIN1 TSPY1 TAS2R7 FAM182B SLIT3 IKZF2 RBMXL2 TMEM8B CAMK1G TAS2R8 DNM2 C5AR2 BRF1 LIM2 NSD1 HIF3A THRA CDH20 KCNQ3 HR44

Down-regulated or lower (300):
ABCB11, ABCG4, ACOXL, ADCY1, ADGB, ADRA2C, ADRB1, AGBL3, AKAP4, AKAP5, AKAP8L, ALOXE3, ALX3, ANKRD36BP2, ANKS1B, AOC4P, AP4E1, APPBP2, ARHGAP11A, ASCL2, ATP2B3, ATXN7, AZGP1P1, B3GALT1, BCL7C,
BOK, BPESC1, BTC, BTF3P11, CA5A, CADM4, CALCR, CATR1, CCDC28B, CCDC30, CDC25C, CDC45, CDH22, CDH9, CDKN2B, CDKN2D, CDY1, CELF3, CEP135, CHST8, CLASP1, CLCA3P, CLCN1, CLCN5, CLOCK,
CNGB1, CNKSR2, CPN2, CRACDL, CREB5, CREBBP, CT55, CYSLTR1, DGCR5, DGKE, DLGAP2, DMC1, DNAJC28, DNASE1L2, DOK3, DRD3, DSG2, EMC3, EMD, EPB41L4A-DT, EPHA5, ESS2, ETV2, EVI5, EXOSC1,
F2RL3, FAABTP, FAM131B, FAM135A, FAM13C, FAM224A, FBXO4, FBXO40, FBXW10B, FCGR1A, FGF23, FGF3, FLJ20712, FOXL1, FRMPD4, FSCN2, FSHB, FZD8, GABRA2, GAN, GARNL3, GDNF, GLRA3, GNAT1, GNRH1,
GNRHR, GPR85, GRK3, GRM8, GSC2, GTF2A2, GYPE, H2AC16, H2BC13, H2BC15, H2BC17, H3-4, HDGFL3, HERC3, HEXA-AS1, HLA-DRB4, HMG20B, HSD17B10, IFNA2, IFNA5, IFNA6, IFNA8, IFNW1, IFT25, IGH,
IGHV5-78, IKBKG, IL1RAPL1, IL23A, IL36RN, IL37, IMPG1, INS, ITGB1, KCNC2, KCNH4, KCNJ4, KIAA0087, KIAA0319, KIAA0408, KIF24, KIF25-AS1, KLF17P1, KLHL22, KNL1, KPLCE, KRT33B, KRTAP4-7, KRTAP9-9, LARS2,
LAS1L, LATS1, LDHAL6B, LINC00588, LMAN2, LOC100127886, LOC100130741, LOC100131298, LOC100131510, LSR, MAGEA8, MAGEB3, MCF2L2, MGAT4C, MGC13053, MGC4859, MIA2, MORC1, MPG, MRPS16, MSH4, MSX2, MTCL2, MTMR7, MYEF2,
MYL7, MYO7B, N4BP2L1, N4BP2L2-IT2, NAG18, NEU1, NEU2, NEUROD6, NIN, NPHP1, NSDHL, NUDT13, NUP54, NUSAP1, OGG1, OPRM1, OR2B2, OR2J2, OR3A2, OTUD7B, PAX4, PBOV1, PBRM1, PCDH11X, PCDHA2,
PCDHA9, PCDHB11, PCDHB17P, PCDHGA11, PCYT1B, PDE6C, PHYHIP, PMCHL1, PPFIA3, PPY2P, PRDM16, PRLR, PRMT8, PTK2, PTTG2, PYGO1, RAD51B, RANBP1, RARS2, RASAL2, RASGRF1, RGCC, RHO, RNF40, ROM1,
RXFP3, RYR2, S100A13, SAMD14, SCNN1G, SDC1, SEMA3D, SLC15A1, SLC25A17, SLC25A30, SLC25A31, SLC27A3, SLC5A4, SLC6A2, SLC75A1, SLC9A7, SMIM14, SMIM2, SMNDC1, SMURF1, SOCS3, SP2, SP3P, SPACA1, SPATA1,
SPATA31F2P, SPICE1, SPIN2A, SPRY4, SPTB, STUB1, SURF2, SUV39H2, SYN3, SYT5, TAS2R4, TBR1, TBX10, TEDAR, TEX12, TIGD6, TIMELESS, TMCO1, TNRC6B, TPT1P8, TREX2, TRIM48, TRMT44, TRMT9B, TRPC3,
TRPC5, TTTY2, TUBA3C, TUBBP5, TULP1, UBA6, UBR2, UNC13A, USP15, VPS50, VSX1, WNT8B, WSCD2, XYLB, YOD1, ZBTB33, ZNF234, ZNF355P, ZNF506, ZNF674, ZNF771, ZNF780B, ZNF80, ZNF81, ZSWIM8

Gene set: BUB1 knockdown 96h HT29
